Nimesulide_SW 1271
Homo sapiens, Harmonizome dataset Tahoe Therapeutics Tahoe 100M Perturbation Atlas

Nimesulide perturbation in SW 1271 cell line (Tahoe Therapeutics)

Set type: drug perturbation
Association: gene-drug perturbation associations by differential expression of gene following drug perturbation
Measurement: gene expression by RNA-seq

Increased expression (100):
GAPDH PTMA HILPDA IGFBP3 VIM GOLGA4 SLC2A3 HSP90AB1 SPAG9 PABPC1 NKTR CXCL8 POTEF FTH1 TMSB10 DERA ESYT2 P4HA1 TAF1D SQSTM1 WAC NFAT5 YBX3 LRRFIP1 PKM
B2M SEC24A ZMYND8 CCDC88A BIRC3 TOP2A SREK1 NAMPT ANXA1 TXNIP RPL37A PNISR CTNNB1 CSNK1A1 ANKHD1 BASP1 RPS13 DOCK4 MT2A NAP1L1 KIF5B KMT2E RPS3 HSP90B1 MORF4L2
RTN4 SETD5 PRRC2C SET ZC3HAV1 PSME4 CENPF PFN1 KMT2C HSPA9 PCCA FAM222B TXNRD1 TRA2A EIF2S2 NCOR1 RPS23 UGCG DIAPH3 TAOK1 RPL32 PACS1 NPM1 RAB6A UBE2H
TBC1D23 TSC22D2 MCTP1 RBFOX2 PPIG TPX2 UFL1 COPA KDM2A ANP32B TM9SF4 RPL19 KDELR2 CBX3 HP1BP3 MAP1B FAM168A CNOT8 NF1 RBPJ CSPP1 BABAM2 PDIA3 RPS12 NGLY1

Decreased expression (100):
OSMR, AHNAK, TGFBR2, SMYD3, TPT1, NCEH1, KCNMA1, CRIM1, NIPBL, SMAD3, AHNAK2, IGF1R, ZC3H12B, IMMP2L, HNRNPA2B1, SVIL, HMGA2, BZW1, PRH1, SAMD4A, TTC3, BRIP1, PPP2CA, ASPH, RNF169,
ITGB1, PPFIA1, BCKDHB, SEMA4B, SPTAN1, NT5E, SEMA3C, NFKBIZ, PARP4, TMEM123, ATXN1, REV3L, HSP90AA1, RORA, TBL1X, ANXA2, ERC2, PNRC1, MBD5, ZFAND3, PLOD2, CDCP1, HSPA5, SCD, FBXL7,
ZNF217, RAI14, CDC50A, AEBP2, MB21D2, RPL4, BCAR3, FASTKD2, TAS2R14, KLF7, PRPF40A, ZBTB1, MTHFD1L, NALCN, ZC3H13, SPOCK1, CENPP, RAD18, GNAQ, FER, RAD21, INTS6, MAP2K4, NIBAN2, PMEPA1,
ADNP, CACNG8, NFE2L2, ERRFI1, VPS13B, MYO10, CLIP1, CCND1, XRN1, STAU2, ESF1, HLA-C, IQCJ-SCHIP1, LARP1, EIF3A, XPOT, RANBP17, AKT3, FBXL2, UQCC1, DOCK5, ILK, GALNT10, VCL, G3BP1
